# Ivosidenib

Organism: Homo sapiens
Source: Enrichr library LINCS L1000 Chem Pert Consensus Sigs
Set type: genes differentially expressed after treatment with a drug or compound
Resource: https://maayanlab.cloud/sigcom-lincs/#/Download

Up-regulated or higher (246):
TAF4, DICER1, HLA-DOB, PTPRM, RBP1, TGFB1, SST, ADGRE5, ADGRE2, CAMKK2, YTHDF1, RAP2A, DPYSL2, ELK3, SLPI, CFH, TNFSF4, CLTB, SPINK1, CSF2RB, UBE2E3, AURKB, FAP, MOAP1, VCAM1,
NADK, LYPD1, HMGN5, BCHE, GOLGA8A, DAPK1, PIGG, MYH11, ADO, HOXC6, AKT1, MDK, LYZ, FKBP1B, ANGPT2, CCN2, DMTF1, ZNF423, ACKR3, PTGIS, NPRL2, MYBL1, PLEK, EXT1, TCFL5,
GBE1, TM4SF4, SLIT2, ETNK1, BMP2, MGP, CHN1, ASCL1, CASP3, DZIP1, PLXNC1, VPREB3, RPS5, LUM, TIPARP, HSPA8, CTSV, FZD5, LMO2, ANPEP, VPS72, PTP4A3, PPFIA1, KLC1, SLC35E3,
POSTN, TIMP1, NARF, SLC26A2, SLC38A6, BAD, HAPLN1, CBFA2T3, KDM3A, CCNL1, PLOD2, STK39, GALNT1, ATP5ME, CASP7, CDK13, PFDN4, JAM2, COL1A1, FPGS, CYBA, ALDH3A2, PLXND1, LAPTM4B, GNG11,
HSPB1, APOC1, TMSB15A, CLGN, PLXNA1, NBPF10, AMIGO2, TIA1, AKR1C3, PCGF3, ZMIZ1, NOTCH1, CD36, COL4A2, DLL3, FABP4, CCNG2, FGL1, PAPOLA, MGAT4B, SCRIB, DSE, TSPAN13, EML3, ID2,
SOX17, CA2, CSK, PNISR, LRP10, PLSCR4, LEFTY1, ADRB2, CUX1, PKD2, UGT2B17, ANXA10, PDLIM5, CXCL1, MCOLN1, DUSP7, WSB1, POLG2, SCARB1, SLC25A37, HSPA1A, MAD1L1, RSRP1, COX17, ID1,
CILP, CLEC2B, TWIST1, PROM1, CDKN2A, SLC23A2, COL1A2, FN1, IQGAP2, RGS5, TMOD1, KCMF1, RORA, FCHSD2, IGFBP2, MEIS1, CXCL2, HSD17B2, MSLN, SERTAD2, AKR1C2, CYP1B1, PLCXD1, MECOM, SLC25A6,
SEMA3C, DSP, NSMF, FAM3C, GALNT3, E2F5, CLIC5, FRAT2, SCAND1, SETD5, TGFBR2, TMEM33, CST1, ABHD2, ADGRG2, ASRGL1, ADGRA3, SEMA5A, SMAD7, B4GALT5, UCP2, ABCC4, COL3A1, SS18L1, UGT2B15,
MAB21L2, ANO1, CXCR4, ADA, NOTCH2NLA, DLC1, PRKD3, TFF2, LAMP5, SCGB2A1, FZD10, SLC75A1, PCMTD2, P4HB, ITGA6, RAMP1, JAG2, ABHD3, PNN, BIRC2, TFRC, PIGF, MBP, TNFSF10, CXCL3,
CDKN1C, MAEA, LGR4, ABCC5, TRIB2, SLC46A3, MNAT1, MFAP5, PHKA1, SNAP25, SAMD9, GPATCH8, LEPR, SLC12A7, SNAP23, XAF1, NPY, KCNN2, IGHMBP2, CHIC2, TCTA

Down-regulated or lower (248):
ABCB6, ABHD6, ACD, ACE2, ACO1, ACOT7, ADA2, ADAT1, ADNP2, AFG2B, ANK2, ANXA6, AP1G1, APOD, AQP3, AREG, ARHGAP6, ARHGDIB, ARHGEF3, ARNT2, ARPC1B, ASNS, ATF3, ATP10B, ATP6V1B2,
AVPI1, AZGP1, BAMBI, BASP1, BSDC1, C2CD2, C5AR1, CA11, CASP2, CCP110, CD96, CEACAM6, CEBPD, CES2, CFDP1, CHEK1, CHGB, CHI3L2, CLDN8, CNN3, CNR1, COL5A2, CORO1A, COTL1, CPA3,
CRELD2, CRISPLD2, CRYAB, CRYBG1, CSRP1, CTSH, CXCL10, DAXX, DBI, DDX21, DEFA4, DENND1A, DEPTOR, DHRS2, DIPK1A, DKK3, DLD, DNAJC7, DUSP5, E2F2, EHD2, EML2, EPB41L4B, ERBB2, EXPH5,
FABP7, FAM107A, FCN1, FEZ1, FKBP4, FOSL2, G0S2, G6PD, GATAD2A, GATM, GBP1, GBP2, GFAP, GJA1, GLUD1, GOT2, GPM6A, GPRC5A, GRIA2, GRWD1, GZMM, HBB, HBD, HIRA, HLF,
HSPA5, HSPA9, HTRA1, IFI44, IFI6, IFT88, IKBKE, IL27RA, IRS1, JAM3, JOSD1, JUN, KAT6B, KCNJ15, KRT13, KRT19, LARP6, LGALS2, LGALS3BP, LIPG, LRP2, LTF, MAL, MAN1C1, MAN2A1,
MAP7, MBOAT7, MCTP1, MELK, MET, MNDA, MOCOS, MORC4, MT1E, MT1F, MT1X, MX1, NAV2, NCKAP1L, NDRG1, NEBL, NELL2, NEUROD1, NMRK1, NPTX1, NRN1, NTRK2, NUSAP1, OLFML2A, PADI2,
PADI3, PAK1, PARM1, PCK2, PCLAF, PDE8B, PDIA3, PDLIM1, PEG3, PER1, PIP, PKIA, PLAAT4, PLAUR, PLEK2, PMM1, POLE3, PPA1, PPIB, PPIF, PRPF4, PSAP, PSME1, PTPRD, PTPRK,
PTX3, PVALB, QDPR, RAD23B, RBKS, RCAN1, RCBTB2, REEP5, RELB, RGCC, RNASE6, RND3, ROBO1, RPA2, RPA3, RRM1, RTN2, SAP18, SCD, SDC1, SERHL2, SERPINA1, SERPINE1, SEZ6L2, SH3GL2,
SLC2A3, SLC2A5, SLC4A1, SLC5A6, SLC7A5, SMC2, SORD, SORL1, SOX9, SPINT2, SPOCK2, SQOR, SSX1, SSX2IP, SUPV3L1, SUV39H1, SV2A, TBL1X, TBXA2R, TENT5C, TF, TJP2, TKT, TMC5, TMEM158,
TNC, TNKS2, TOB2, TPSB2, TRIB3, TSPAN5, TSPAN7, TUFT1, TYMS, UGT2B28, UTP14A, VAT1, VEGFC, VPS26A, WWC1, XPO7, XRCC6, ZBTB16, ZBTB18, ZDHHC11, ZNF395, ZNF536, ZYX
